CPC017 MCF7 6H-piplartine-10.0
Homo sapiens, Enrichr library LINCS L1000 Chem Pert

Set type: genes differentially expressed after treatment with a drug or compound
Resource: https://clue.io/

Up-regulated or higher (77):
- HNF4G (hepatocyte nuclear factor 4 gamma)
- CEP68 (centrosomal protein 68)
- PPP2R1B (protein phosphatase 2 scaffold subunit Abeta)
- C3 (complement C3)
- FOXC2 (forkhead box C2)
- ADAM17 (ADAM metallopeptidase domain 17)
- BHLHE40 (basic helix-loop-helix family member e40)
- EPS8L1 (EPS8 signaling adaptor L1)
- PRCP (prolylcarboxypeptidase)
- ADH5 (alcohol dehydrogenase 5 (class III), chi polypeptide)
- BCLAF1 (BCL2 associated transcription factor 1)
- RAD50 (RAD50 double strand break repair protein)
- ACAA2 (acetyl-CoA acyltransferase 2)
- DICER1 (dicer 1, ribonuclease III)
- UBQLN2 (ubiquilin 2)
- CHD8 (chromodomain helicase DNA binding protein 8)
- LILRB3 (leukocyte immunoglobulin like receptor B3)
- KCNK1 (potassium two pore domain channel subfamily K member 1)
- PRDM10 (PR/SET domain 10)
- EN1 (engrailed homeobox 1)
- GPR107 (G protein-coupled receptor 107)
- NOLC1 (nucleolar and coiled-body phosphoprotein 1)
- ALPG (alkaline phosphatase, germ cell)
- DDB1 (damage specific DNA binding protein 1)
- TAF1A (TATA-box binding protein associated factor, RNA polymerase I subunit A)
- ENSA (endosulfine alpha)
- FAM53B (family with sequence similarity 53 member B)
- LAP3 (leucine aminopeptidase 3)
- GZMK (granzyme K)
- MIA2 (MIA SH3 domain ER export factor 2)
- AURKA (aurora kinase A)
- ASPH (aspartate beta-hydroxylase)
- AK2 (adenylate kinase 2)
- GPAA1 (glycosylphosphatidylinositol anchor attachment 1)
- C11orf71 (chromosome 11 open reading frame 71)
- MELK (maternal embryonic leucine zipper kinase)
- UTP14A (UTP14A small subunit processome component)
- GABRG2 (gamma-aminobutyric acid type A receptor subunit gamma2)
- REG1CP (regenerating family member 1 gamma, pseudogene)
- ATP8B2 (ATPase phospholipid transporting 8B2)
- ZNF586 (zinc finger protein 586)
- HEMK1 (HemK methyltransferase 1, mitochondrial release factors N(5)-glutamine)
- HSP90B1 (heat shock protein 90 beta family member 1)
- CD44 (CD44 molecule (IN blood group))
- CCDC59 (coiled-coil domain containing 59)
- CCKBR (cholecystokinin B receptor)
- PTK2B (protein tyrosine kinase 2 beta)
- ARHGAP33 (Rho GTPase activating protein 33)
- WASHC4 (WASH complex subunit 4)
- NR3C1 (nuclear receptor subfamily 3 group C member 1)
- HOMER2 (homer scaffold protein 2)
- C3AR1 (complement C3a receptor 1)
- ATP6V0C (ATPase H+ transporting V0 subunit c)
- AMDHD2 (amidohydrolase domain containing 2)
- ZNF10 (zinc finger protein 10)
- C5 (complement C5)
- COPZ1 (coat protein complex I subunit zeta 1)
- ODR4 (odr-4 GPCR localization factor homolog)
- SH3BP5 (SH3 domain binding protein 5)
- MPP3 (MAGUK p55 scaffold protein 3)
- ATP2B3 (ATPase plasma membrane Ca2+ transporting 3)
- NR3C2 (nuclear receptor subfamily 3 group C member 2)
- ELAC2 (elaC ribonuclease Z 2)
- CLU (clusterin)
- JPT2 (Jupiter microtubule associated homolog 2)
- FAM149B1 (family with sequence similarity 149 member B1)
- TLCD3A (TLC domain containing 3A)
- NFIB (nuclear factor I B)
- ETV2 (ETS variant transcription factor 2)
- ALG12 (ALG12 alpha-1,6-mannosyltransferase)
- NABP1 (nucleic acid binding protein 1)
- CCR9 (C-C motif chemokine receptor 9)
- APLNR (apelin receptor)
- ANAPC5 (anaphase promoting complex subunit 5)
- SMYD3 (SET and MYND domain containing 3)
- HERC6 (HECT and RLD domain containing E3 ubiquitin protein ligase family member 6)
- ARHGAP35 (Rho GTPase activating protein 35)

Down-regulated or lower (44):
- CISD1 (CDGSH iron sulfur domain 1)
- COPB2 (coat protein complex I subunit beta 2)
- ARID5B (AT-rich interaction domain 5B)
- TMCO1 (transmembrane and coiled-coil domains 1)
- SPAG7 (sperm associated antigen 7)
- CD3G (CD3 gamma subunit of T-cell receptor complex)
- TNIP1 (TNFAIP3 interacting protein 1)
- GATA3 (GATA binding protein 3)
- FILIP1L (filamin A interacting protein 1 like)
- ARHGAP33 (Rho GTPase activating protein 33)
- USP6NL (USP6 N-terminal like)
- CDT1 (chromatin licensing and DNA replication factor 1)
- CPOX (coproporphyrinogen oxidase)
- ADK (adenosine kinase)
- ATP2C1 (ATPase secretory pathway Ca2+ transporting 1)
- HBB (hemoglobin subunit beta)
- DNAH6 (dynein axonemal heavy chain 6)
- FAM163A (family with sequence similarity 163 member A)
- GPAA1 (glycosylphosphatidylinositol anchor attachment 1)
- BTF3P11 (basic transcription factor 3 pseudogene 11)
- CPNE6 (copine 6)
- ALDOC (aldolase, fructose-bisphosphate C)
- TSPAN3 (tetraspanin 3)
- RECK (reversion inducing cysteine rich protein with kazal motifs)
- FFAR2 (free fatty acid receptor 2)
- CEP57 (centrosomal protein 57)
- SGF29 (SAGA complex associated factor 29)
- DNAJA2 (DnaJ heat shock protein family (Hsp40) member A2)
- LPGAT1 (lysophosphatidylglycerol acyltransferase 1)
- DSP (desmoplakin)
- CTTN (cortactin)
- SMNDC1 (survival motor neuron domain containing 1)
- FAM184A (family with sequence similarity 184 member A)
- ZNF148 (zinc finger protein 148)
- FAM234B (family with sequence similarity 234 member B)
- ELK4 (ETS transcription factor ELK4)
- ADAMTS7 (ADAM metallopeptidase with thrombospondin type 1 motif 7)
- PRNP (prion protein (Kanno blood group))
- DPF2 (double PHD fingers 2)
- FUT9 (fucosyltransferase 9)
- CALM1 (calmodulin 1)
- AGK (acylglycerol kinase)
- DCAF11 (DDB1 and CUL4 associated factor 11)
- NALF2 (NALCN channel auxiliary factor 2)
